Organism: Homo sapiens
Source: Enrichr library LINCS L1000 Chem Pert
Set type: genes differentially expressed after treatment with a drug or compound
Resource: https://clue.io/

Up-regulated or higher (23):
- AAGAB (alpha and gamma adaptin binding protein)
- ADA (adenosine deaminase)
- APOA1 (apolipoprotein A1)
- BAZ2A (bromodomain adjacent to zinc finger domain 2A)
- CAPRIN1 (cell cycle associated protein 1)
- CCKAR (cholecystokinin A receptor)
- COCH (cochlin)
- DEFB1 (defensin beta 1)
- DTNA (dystrobrevin alpha)
- ESR1 (estrogen receptor 1)
- FOXF1 (forkhead box F1)
- HAVCR1 (hepatitis A virus cellular receptor 1)
- IL16 (interleukin 16)
- ITIH3 (inter-alpha-trypsin inhibitor heavy chain 3)
- JMJD7 (jumonji domain containing 7)
- KAT7 (lysine acetyltransferase 7)
- KCNK15 (potassium two pore domain channel subfamily K member 15)
- KHDRBS3 (KH RNA binding domain containing, signal transduction associated 3)
- NRG1 (neuregulin 1)
- PCMT1 (protein-L-isoaspartate (D-aspartate) O-methyltransferase)
- PRY (PTPN13 like Y-linked)
- ZXDB (zinc finger X-linked duplicated B)
- ZXDC (ZXD family zinc finger C)

Down-regulated or lower (31):
TIMM17B BOLA1 FAM120A ABCF3 CDC42 CLCN7 SNTB2 AVEN SEC61A2 LMX1B PGRMC1 ADCY9 RGS5 COPE CASP3 HPRT1 BLCAP ASH1L CCHCR1 APOD SATB1 GYG2 CTNNA1 APOC4 HLA-DRA
APOOL TPD52L2 ADSS2 ASGR2 BRCA2 RAB31

Gene set: CPC019 VCAP 24H-BRD-K23978082-10.0
